Set: CPC017 A549 24H-kb-r7943 mesylate-10.0
Species: Homo sapiens
Database: Enrichr library LINCS L1000 Chem Pert
Set type: genes differentially expressed after treatment with a drug or compound
Resource: https://clue.io/

Up-regulated or higher (79):
- AAK1 (AP2 associated kinase 1)
- ABCA1 (ATP binding cassette subfamily A member 1)
- ABCC3 (ATP binding cassette subfamily C member 3)
- ABCE1 (ATP binding cassette subfamily E member 1)
- ABL1 (ABL proto-oncogene 1, non-receptor tyrosine kinase)
- ADAM2 (ADAM metallopeptidase domain 2)
- ADD3 (adducin 3)
- ADSL (adenylosuccinate lyase)
- AHSA1 (activator of HSP90 ATPase activity 1)
- ALDH6A1 (aldehyde dehydrogenase 6 family member A1)
- ALDH9A1 (aldehyde dehydrogenase 9 family member A1)
- ALDOA (aldolase, fructose-bisphosphate A)
- ANK2 (ankyrin 2)
- AOX1 (aldehyde oxidase 1)
- API5 (apoptosis inhibitor 5)
- ARHGAP28 (Rho GTPase activating protein 28)
- ARID1A (AT-rich interaction domain 1A)
- ARSD (arylsulfatase D)
- ATXN7L1 (ataxin 7 like 1)
- BAHD1 (bromo adjacent homology domain containing 1)
- BATF (basic leucine zipper ATF-like transcription factor)
- BAX (BCL2 associated X, apoptosis regulator)
- BCL7B (BAF chromatin remodeling complex subunit BCL7B)
- CA12 (carbonic anhydrase 12)
- CACYBP (calcyclin binding protein)
- CALM1 (calmodulin 1)
- CAMSAP1 (calmodulin regulated spectrin associated protein 1)
- CBFA2T2 (CBFA2/RUNX1 partner transcriptional co-repressor 2)
- CCDC144A (coiled-coil domain containing 144A)
- CCL8 (C-C motif chemokine ligand 8)
- CCND3 (cyclin D3)
- CD4 (CD4 molecule)
- CD55 (CD55 molecule (Cromer blood group))
- CDC14B (cell division cycle 14B)
- CDC20 (cell division cycle 20)
- CDK2 (cyclin dependent kinase 2)
- CDK5R1 (cyclin dependent kinase 5 regulatory subunit 1)
- CDS2 (CDP-diacylglycerol synthase 2)
- CFAP45 (cilia and flagella associated protein 45)
- CHRDL1 (chordin like 1)
- CIAPIN1 (cytokine induced apoptosis inhibitor 1)
- CIB2 (calcium and integrin binding family member 2)
- CLCN7 (Cl-/H+ antiporter 7)
- CLCNKB (chloride voltage-gated channel Kb)
- CLEC1B (C-type lectin domain family 1 member B)
- CLEC2B (C-type lectin domain family 2 member B)
- CLPX (caseinolytic mitochondrial matrix peptidase chaperone subunit X)
- CLTB (clathrin light chain B)
- CRISP3 (cysteine rich secretory protein 3)
- CYB5B (cytochrome b5 type B)
- DLGAP1 (DLG associated protein 1)
- DLGAP4 (DLG associated protein 4)
- DNAJC9 (DnaJ heat shock protein family (Hsp40) member C9)
- DSG2 (desmoglein 2)
- ENPP1 (ectonucleotide pyrophosphatase/phosphodiesterase 1)
- EP400 (E1A binding protein p400)
- EPHB2 (EPH receptor B2)
- EPRS1 (glutamyl-prolyl-tRNA synthetase 1)
- ETS2 (ETS proto-oncogene 2, transcription factor)
- FMO2 (flavin containing dimethylaniline monoxygenase 2)
- GABBR2 (gamma-aminobutyric acid type B receptor subunit 2)
- GAR1 (GAR1 ribonucleoprotein)
- GGA2 (golgi associated, gamma adaptin ear containing, ARF binding protein 2)
- GHR (growth hormone receptor)
- GMNN (geminin DNA replication inhibitor)
- GNB5 (G protein subunit beta 5)
- GOLGA2 (golgin A2)
- GPRASP3 (G protein-coupled receptor associated sorting protein family member 3)
- GRK4 (G protein-coupled receptor kinase 4)
- HMBS (hydroxymethylbilane synthase)
- IREB2 (iron responsive element binding protein 2)
- L1CAM (L1 cell adhesion molecule)
- MSH6 (mutS homolog 6)
- NAXD (NAD(P)HX dehydratase)
- PDHX (pyruvate dehydrogenase complex component X)
- PMAIP1 (phorbol-12-myristate-13-acetate-induced protein 1)
- PPP1R3D (protein phosphatase 1 regulatory subunit 3D)
- SIRT3 (sirtuin 3)
- SNAP25 (synaptosome associated protein 25)

Down-regulated or lower (31):
- C6orf62 (chromosome 6 open reading frame 62)
- AASS (aminoadipate-semialdehyde synthase)
- ZSCAN16 (zinc finger and SCAN domain containing 16)
- ERG (ETS transcription factor ERG)
- BRD4 (bromodomain containing 4)
- IPO9 (importin 9)
- DTL (denticleless E3 ubiquitin protein ligase adapter)
- PPP1R7 (protein phosphatase 1 regulatory subunit 7)
- FBLN2 (fibulin 2)
- REEP4 (receptor accessory protein 4)
- NPEPL1 (aminopeptidase like 1)
- FTSJ1 (FtsJ RNA 2'-O-methyltransferase 1)
- PKLR (pyruvate kinase L/R)
- ZRSR2 (zinc finger CCCH-type, RNA binding motif and serine/arginine rich 2)
- ZNHIT1 (zinc finger HIT-type containing 1)
- ZZEF1 (zinc finger ZZ-type and EF-hand domain containing 1)
- USP6NL (USP6 N-terminal like)
- ZYX (zyxin)
- ADCK2 (aarF domain containing kinase 2)
- CPSF4 (cleavage and polyadenylation specific factor 4)
- ZNF84 (zinc finger protein 84)
- ZSCAN12 (zinc finger and SCAN domain containing 12)
- CHD7 (chromodomain helicase DNA binding protein 7)
- ARL4C (ARF like GTPase 4C)
- ARHGAP19 (Rho GTPase activating protein 19)
- ACTL6B (actin like 6B)
- NUMA1 (nuclear mitotic apparatus protein 1)
- RREB1 (ras responsive element binding protein 1)
- ZNF93 (zinc finger protein 93)
- PPWD1 (peptidylprolyl isomerase domain and WD repeat containing 1)
- RPA1 (replication protein A1)
